# LJP008 MCF7 24H-sirolimus-10

Organism: Homo sapiens
Source: Enrichr library LINCS L1000 Chem Pert
Set type: genes differentially expressed after treatment with a drug or compound
Resource: https://clue.io/

Up-regulated or higher (52):
- TFF1 (trefoil factor 1)
- CD55 (CD55 molecule (Cromer blood group))
- AOC1 (amine oxidase copper containing 1)
- FLRT2 (fibronectin leucine rich transmembrane protein 2)
- MAGED2 (MAGE family member D2)
- ATP5MC2 (ATP synthase membrane subunit c locus 2)
- COL4A5 (collagen type IV alpha 5 chain)
- MPO (myeloperoxidase)
- SLC47A1 (solute carrier family 47 member 1)
- TFF3 (trefoil factor 3)
- VIM (vimentin)
- LDOC1 (LDOC1 regulator of NFKB signaling)
- PFDN5 (prefoldin subunit 5)
- OAT (ornithine aminotransferase)
- CCDC92 (coiled-coil domain containing 92)
- NMU (neuromedin U)
- IGL (immunoglobulin lambda locus)
- VEGFC (vascular endothelial growth factor C)
- AMIGO2 (adhesion molecule with Ig like domain 2)
- SH3BGRL (SH3 domain binding glutamate rich protein like)
- SRPX (sushi repeat containing protein X-linked)
- PAPSS2 (3'-phosphoadenosine 5'-phosphosulfate synthase 2)
- GALC (galactosylceramidase)
- SLC24A3 (solute carrier family 24 member 3)
- PDGFC (platelet derived growth factor C)
- MDK (midkine)
- BEX1 (brain expressed X-linked 1)
- RNASE1 (ribonuclease A family member 1, pancreatic)
- ISOC1 (isochorismatase domain containing 1)
- MTMR11 (myotubularin related protein 11)
- MYC (MYC proto-oncogene, bHLH transcription factor)
- IFITM1 (interferon induced transmembrane protein 1)
- RRP12 (ribosomal RNA processing 12 homolog)
- TCEAL4 (transcription elongation factor A like 4)
- PBX1 (PBX homeobox 1)
- CFB (complement factor B)
- HDGFL3 (HDGF like 3)
- SHB (SH2 domain containing adaptor protein B)
- KDM5A (lysine demethylase 5A)
- AGR2 (anterior gradient 2, protein disulphide isomerase family member)
- MSRB2 (methionine sulfoxide reductase B2)
- MLPH (melanophilin)
- LAMP5 (lysosome associated membrane protein 5)
- TBX3 (T-box transcription factor 3)
- RPL36 (ribosomal protein L36)
- SORL1 (sortilin related receptor 1)
- DDAH1 (dimethylarginine dimethylaminohydrolase 1)
- ALDH6A1 (aldehyde dehydrogenase 6 family member A1)
- TSPAN3 (tetraspanin 3)
- TST (thiosulfate sulfurtransferase)
- STC1 (stanniocalcin 1)
- DKK3 (dickkopf Wnt signaling pathway inhibitor 3)

Down-regulated or lower (43):
- COXFA4L2 (cytochrome c oxidase hypoxia associated subunit FA4L2)
- PRKCH (protein kinase C eta)
- TBX2 (T-box transcription factor 2)
- HSP90AA1 (heat shock protein 90 alpha family class A member 1)
- ASNS (asparagine synthetase (glutamine-hydrolyzing))
- BZW2 (basic leucine zipper and W2 domains 2)
- DCN (decorin)
- CHST1 (carbohydrate sulfotransferase 1)
- SERPINA1 (serpin family A member 1)
- RPS6KA1 (ribosomal protein S6 kinase A1)
- LRRN3 (leucine rich repeat neuronal 3)
- GAL (galanin and GMAP prepropeptide)
- ADM (adrenomedullin)
- CDC20 (cell division cycle 20)
- PLK1 (polo like kinase 1)
- DHRS2 (dehydrogenase/reductase 2)
- S100A9 (S100 calcium binding protein A9)
- TIMP3 (TIMP metallopeptidase inhibitor 3)
- GLDC (glycine decarboxylase)
- MAGEA12 (MAGE family member A12)
- FABP5 (fatty acid binding protein 5)
- ENO1 (enolase 1)
- SLC7A5 (solute carrier family 7 member 5)
- KRT17 (keratin 17)
- RRM2 (ribonucleotide reductase regulatory subunit M2)
- KRT15 (keratin 15)
- CCN2 (cellular communication network factor 2)
- CAPN2 (calpain 2)
- PDXK (pyridoxal kinase)
- HMGCS2 (3-hydroxy-3-methylglutaryl-CoA synthase 2)
- TPM4 (tropomyosin 4)
- IER3 (immediate early response 3)
- PTPRN2 (protein tyrosine phosphatase receptor type N2)
- S100P (S100 calcium binding protein P)
- CPE (carboxypeptidase E)
- CHORDC1 (cysteine and histidine rich domain containing 1)
- MEOX2 (mesenchyme homeobox 2)
- CYP1B1 (cytochrome P450 family 1 subfamily B member 1)
- SOSTDC1 (sclerostin domain containing 1)
- SLPI (secretory leukocyte peptidase inhibitor)
- MAGEA6 (MAGE family member A6)
- SRM (spermidine synthase)
- KRT7 (keratin 7)
